Gene set: GSK-591
Species: Homo sapiens
Database: Harmonizome dataset LINCS L1000 CMAP Chemical Perturbation Consensus Signatures
Set type: small molecule perturbation
Association: gene-small molecule associations by differential expression of gene following small molecule perturbation
Measurement: gene expression by L1000 assay

Increased expression (5):
- MAMLD1 (mastermind like domain containing 1)
- SNAP25 (synaptosome associated protein 25)
- MAP7 (microtubule associated protein 7)
- GABRA1 (gamma-aminobutyric acid type A receptor subunit alpha1)
- PUF60 (poly(U) binding splicing factor 60)

Decreased expression (4):
- HS2ST1 (heparan sulfate 2-O-sulfotransferase 1)
- NFATC3 (nuclear factor of activated T cells 3)
- PXMP2 (peroxisomal membrane protein 2)
- ABHD6 (abhydrolase domain containing 6, acylglycerol lipase)
